# DNAL1

Organism: Homo sapiens
Source: CM4AI KOLF21J CRISPRi Gene Perturbation Atlas, Harmonizome

Up-regulated genes (250):
CCDC183 ZNF534 NTSR1 GP1BB ALG10 SLC22A11 NIPAL3 FCN3 SDR9C7 DYNAP NYAP2 EFNA5 LCT FAIM2 LYN ATAD2 STPG3 MBTD1 SNTN DCAF12L1 WNT10B LOC122539214 PPP1R3A CPTP NUDT17
FBP2 HEY1 GPNMB RBM46 PABPC1L2B NUDT18 CYP26B1 OPA3 HMGB4 SERPINI2 KCNE4 DRC5 MAGED4 H2BC1 S100P GNGT2 TMEM275 NOTUM AZGP1 CD1C AQP11 TCHH GTF2IRD1 FPR1 LRRC24
TECRL GK3 GSC MYO7B RTF2 PDF C1orf146 USP10 CNGA4 CROCC2 KCNA5 CYSLTR1 S100A2 IFT140 MYL4 OR4D1 OR14A16 PKHD1L1 HRG CD53 FGF9 EFCAB9 CHRD RTL8B MLANA
ALOX12B THPO ABCF3 DCC MRPL1 TEX48 IER5L POGLUT1 ITPKC CSH2 VSTM2A FAM120C CXCL2 CTDSP2 OR1C1 WDR93 SCRT1 LHX3 KLHDC4 MYO1A TBX5 TPH1 TAGAP CDH5 SPAAR
CCDC87 KASH5 CDC6 LANCL1 CFAP53 TM4SF20 CEACAM16 PCDHB12 LMO1 RGL4 MLN SVOP MUC7 P2RX1 RAB7B CCDC187 SYCE3 PIWIL1 TNFRSF17 CD80 ZNF282 FGD2 NPM2 VPS72 GDA
DHH ACOT12 SYCP2 MAB21L1 CYGB GPR35 MPZL2 HAPLN2 IL31RA KCNS2 WFDC10A LAT2 GSDMC GOLGA6B UPK1B ZNHIT2 DLK2 SMPX IAPP CRTAM ZNF395 STX11 TUBA3D C11orf16 TMEM217
C8orf74 CTSF TRPV3 CCNA1 STAC C5AR2 NID2 MEIS2 GYG1 TLR6 SACK1A RNF113B ZNF516 VWF PTPDC1 FOLR1 RAB5A UGT2B15 PTGS1 SPG11 NLRP1 TRHR GIP MAGEA12 BFSP2
LRAT TEX264 ATP2B3 SERTM2 ISM2 SPINK4 RNF151 CHRDL2 EGR3 MRLN B3GNT8 S1PR2 EFCAB3 SH3TC2 GPR150 TTC36 GDF6 PRDM16 SULT1C3 ADM5 MUC13 ACY3 SERTM1 C4orf46 SPINK13
IL12A ZAR1L ICA1 TNC RNF148 LILRB3 SPMIP9 TIGD3 MCHR2 NRSN1 FAM229A GPT2 FNDC11 XAF1 CYS1 ANGPTL8 SLC22A13 SKOR2 LOC124902436 SP6 PLB1 CD6 RNF122 LY6G6C RBP4
OASL ZAR1 PNPLA1 ZNF174 GATA1 BTC SLU7 SCG2 CAGE1 DUSP10 PIGL ELK3 RNF152 IL15RA EOLA1 SLC7A4 KCNV1 SLC22A7 TAS2R10 CALCA ACSS1 GOLGA6C CHRND C9orf152 TNFRSF6B
